Organism: Homo sapiens
Source: Harmonizome dataset Carcinogenome Chemical Perturbation Carcinogenicity Signatures
Set type: small molecule perturbation
Association: gene-small molecule perturbation associations by differential expression of gene following small molecule perturbation
Measurement: gene expression by L1000 assay

Increased expression (14):
- E2F2 (E2F transcription factor 2)
- CCP110 (centriolar coiled-coil protein 110)
- CARMIL1 (capping protein regulator and myosin 1 linker 1)
- ABCC5 (ATP binding cassette subfamily C member 5)
- CEBPA (CCAAT enhancer binding protein alpha)
- ACAA1 (acetyl-CoA acyltransferase 1)
- KDM5D (lysine demethylase 5D)
- CBR1 (carbonyl reductase 1)
- DDX3Y (DEAD-box helicase 3 Y-linked)
- GSTZ1 (glutathione S-transferase zeta 1)
- EAPP (E2F associated phosphoprotein)
- PLEKHJ1 (pleckstrin homology domain containing J1)
- SYNE2 (spectrin repeat containing nuclear envelope protein 2)
- EIF1AY (eukaryotic translation initiation factor 1A Y-linked)

Decreased expression (11):
- DHRS7 (dehydrogenase/reductase 7)
- CCNB2 (cyclin B2)
- TIMP1 (TIMP metallopeptidase inhibitor 1)
- THAP11 (THAP domain containing 11)
- NRIP1 (nuclear receptor interacting protein 1)
- STEAP1 (STEAP family member 1)
- LDHD (lactate dehydrogenase D)
- XPNPEP1 (X-prolyl aminopeptidase 1)
- KRT14 (keratin 14)
- CIAPIN1 (cytokine induced apoptosis inhibitor 1)
- SLC7A5 (solute carrier family 7 member 5)

Set: CRCGN016_MCF10A.TP53.M_24H:A14
2,2',4,4',5,5'-hexachloro-1,1'-biphenyl 32.84 um perturbation at 24 h in MCF10A.TP53.M (Carcinogenome)
